Compound: guanabenz
Species: Homo sapiens
Database: DSigDB
Evidence: expression signature from Connectivity Map microarrays

Up in MCF7 cells (1):
- S100A8 (S100 calcium binding protein A8)

Up in PC3 cells (1):
- ANP32A (acidic nuclear phosphoprotein 32 family member A)
